BRD-K29143967_-666_MCF7_6.0_h_10.0_um
Homo sapiens, Harmonizome dataset LINCS L1000 CMAP Signatures of Differentially Expressed Genes for Small Molecules

Set type: small molecule perturbation
Association: gene-small molecule associations by differential expression of gene following small molecule perturbation
Measurement: gene expression by L1000 assay

Increased expression (104):
- 1060P11.3
- AARS1 (alanyl-tRNA synthetase 1)
- ABCA1 (ATP binding cassette subfamily A member 1)
- ABLIM1 (actin binding LIM protein 1)
- ACSL1 (acyl-CoA synthetase long chain family member 1)
- ADIPOQ (adiponectin, C1Q and collagen domain containing)
- ADM (adrenomedullin)
- AKR1B10 (aldo-keto reductase family 1 member B10)
- AKR1C3 (aldo-keto reductase family 1 member C3)
- ALDH3A2 (aldehyde dehydrogenase 3 family member A2)
- ASNS (asparagine synthetase (glutamine-hydrolyzing))
- ATP1B1 (ATPase Na+/K+ transporting subunit beta 1)
- BASP1 (brain abundant membrane attached signal protein 1)
- BEX1 (brain expressed X-linked 1)
- BMP2 (bone morphogenetic protein 2)
- CA12 (carbonic anhydrase 12)
- CAPG (capping actin protein, gelsolin like)
- CCNB1IP1 (cyclin B1 interacting protein 1)
- CD163 (CD163 molecule)
- CDC25B (cell division cycle 25B)
- CFD (complement factor D)
- CKB (creatine kinase B)
- CLCN3 (Cl-/H+ antiporter 3)
- CLMN (calmin)
- CLTB (clathrin light chain B)
- CTSB (cathepsin B)
- DDAH2 (DDAH family member 2, ADMA-independent)
- DDIT4 (DNA damage inducible transcript 4)
- DUSP5 (dual specificity phosphatase 5)
- EGFR (epidermal growth factor receptor)
- EHBP1 (EH domain binding protein 1)
- EMP1 (epithelial membrane protein 1)
- ERBB4 (erb-b2 receptor tyrosine kinase 4)
- EREG (epiregulin)
- F12 (coagulation factor XII)
- FBN2 (fibrillin 2)
- FBXL12 (F-box and leucine rich repeat protein 12)
- FCGBP (Fc gamma binding protein)
- FLOT1 (flotillin 1)
- FOSL2 (FOS like 2, AP-1 transcription factor subunit)
- G6PD (glucose-6-phosphate dehydrogenase)
- HK2 (hexokinase 2)
- HOOK2 (hook microtubule tethering protein 2)
- IGF1R (insulin like growth factor 1 receptor)
- IGFBP2 (insulin like growth factor binding protein 2)
- ILF3 (interleukin enhancer binding factor 3)
- IRS1 (insulin receptor substrate 1)
- KANK1 (KN motif and ankyrin repeat domains 1)
- KLF4 (KLF transcription factor 4)
- LDLR (low density lipoprotein receptor)
- LMO3 (LIM domain only 3)
- LYST (lysosomal trafficking regulator)
- MAFF (MAF bZIP transcription factor F)
- MARCHF6 (membrane associated ring-CH-type finger 6)
- MAST2 (microtubule associated serine/threonine kinase 2)
- MT1H (metallothionein 1H)
- MT1X (metallothionein 1X)
- MTA1 (metastasis associated 1)
- MTMR11 (myotubularin related protein 11)
- MTSS1 (MTSS I-BAR domain containing 1)
- MYB (MYB proto-oncogene, transcription factor)
- MYC (MYC proto-oncogene, bHLH transcription factor)
- MYOF (myoferlin)
- NAMPT (nicotinamide phosphoribosyltransferase)
- NEAT1 (nuclear paraspeckle assembly transcript 1)
- NEBL (nebulette)
- NQO1 (NAD(P)H quinone dehydrogenase 1)
- PCK1 (phosphoenolpyruvate carboxykinase 1)
- PDLIM1 (PDZ and LIM domain 1)
- PER1 (period circadian regulator 1)
- PFKP (phosphofructokinase, platelet)
- PHLDA1 (pleckstrin homology like domain family A member 1)
- PHYH (phytanoyl-CoA 2-hydroxylase)
- PILRB (paired immunoglobin like type 2 receptor beta)
- PIM1 (Pim-1 proto-oncogene, serine/threonine kinase)
- PLPP2 (phospholipid phosphatase 2)
- RAB4A (RAB4A, member RAS oncogene family)
- RBPMS (RNA binding protein, mRNA processing factor)
- RHOB (ras homolog family member B)
- RNASE4 (ribonuclease A family member 4)
- RRBP1 (ribosome binding protein 1)
- S100A14 (S100 calcium binding protein A14)
- S100P (S100 calcium binding protein P)
- SATB2 (SATB homeobox 2)
- SDC4 (syndecan 4)
- SERPINB2 (serpin family B member 2)
- SFRP1 (secreted frizzled related protein 1)
- SHTN1 (shootin 1)
- SIK1 (salt inducible kinase 1)
- SLC19A2 (solute carrier family 19 member 2)
- SLC7A1 (solute carrier family 7 member 1)
- SLC7A11 (solute carrier family 7 member 11)
- SQLE (squalene epoxidase)
- SRPX (sushi repeat containing protein X-linked)
- SVIL (supervillin)
- TBL1X (transducin beta like 1 X-linked)
- TESMIN (testis expressed metallothionein like protein)
- TIPARP (TCDD inducible poly(ADP-ribose) polymerase)
- TKT (transketolase)
- TKTL1 (transketolase like 1)
- TRIB3 (tribbles pseudokinase 3)
- TRIM16 (tripartite motif containing 16)
- TSC22D3 (TSC22 domain family member 3)
- VEGFA (vascular endothelial growth factor A)

Decreased expression (80):
COL6A1, DNM1L, FASTKD5, PENK, SFPQ, RPA3, SFRP4, HSPH1, DLC1, PELI1, DLK1, THYN1, SLC2A3, DKK1, HOXA5, MTF2, SERPINA1, HNRNPH1, GNPTAB, CLEC2B, ACTA2, DPP4, GPX7, THY1, MDK,
PPP2R5E, IFT25, GUCY1A1, RRM2, RPL38, BIRC3, HOXC6, ZNF586, MPO, KRT23, FBXO11, GJA1, SEL1L3, GPM6B, RELN, CEMIP, ADA, CD99, COL1A1, NPTX2, CALB1, CXCL6, RPL27A, PSMA2, ACOT7,
DNAJA1, TARP, PNPLA4, ID3, KCTD12, ZNF12, RARRES2, CADM1, ADGRG2, MME, HAPLN1, COXFA4, HSPA8, RGS4, MGP, NFATC3, RAB11FIP1, H2BC8, SRGN, MMP7, C6orf62, CDC25A, FBN1, RPS11, RNASET2,
HSP90AB1, CLDN10, RASGRP3, TNFRSF11B, SULF1
